Retinal damage C0235272 rat GSE1001 sample 312
Rattus norvegicus, Enrichr library Disease Perturbations from GEO

Study: GSE1001
Set type: genes differentially expressed in disease samples or models against controls
Resource: http://www.ncbi.nlm.nih.gov/geo/

Up-regulated or higher (320):
A2m Abcd3 Acadm Acp2 Acsl6 Actg1 Agtpbp1 Akap11 Akap12 Alas2 Aldh3a1 Apoe Aprt Arf1 Atf3 Atp1b1 Atp1b3 Atp5f1a Atp5f1b Atp5f1e Atp5pb Atp5pd Atp5po Atp6v1b2 Atp6v1d
B2m Bcat1 Becn1 Bnip3l Bsg Bud31 C1qb C3 Calb2 Calm1 Calm2 Capza2 Cbfb Cbx1 Ccl2 Ccndbp1 Ccng1 Ccnl1 Cd63 Cd81 Cd82 Cd9 Cdc123 Cebpd Chgb
Churc1 Cirbp Cltc Clu Cnn3 Cox4i1 Cox4i2 Cox5a Cox6a1 Cox7a2l Coxfa4 Cp Cpe Crcp Crip2 Cryaa Cryab Cryba1 Cryba4 Crybb1 Crybb2 Crybb3 Crygb Crygc Crygd
Cryge Crygf Cst3 Cstb Ctsb Ctsd Ctsh Ctsl Ctss Cuta Cxcl13 Cyc1 Cyld-ps1 Dad1 Dbi Dclk1 Ddx3x Dhx36 Dpysl4 Drd3 Drd4 Dynlrb1 Edn2 Eif2s3 Eif4a2
Eif5b Eloc Fabp5 Fosl1 Fuca1 Gabarapl2 Gap43 Gfap Gnb1 Gnb3 Got1 Grifin Grk1 Grn Gsta1 Gstm5 Gstp1 H3f3b HBA1 Hbb-b1 Hgs Hmga1 Hmox1 Hnrnpa3
HNRNPA3-PS1 Hprt1 Hspa8 Ifitm3 Il33 Impa1 Impg2 Itgb1 Kcnb1 Klf9 Lamp2 Lcn2 Lenep Lgals3 Lgals3bp Limk2 Litaf LOC100233206 LOC100361879 LOC100362049 LOC100362110 Rps24l7 Rpl19l4 LOC100366233 Rbm39
LOC257642 C19h19orf53 LOC501503 Ndufs6 H2az2 LOC687048 Lyz2 Map3k12 Mapk3 Mat2a Mdh1 Mdh2 Mgp Mmp3 Morf4l2 Mpc1 mt-Co1 mt-Co2 mt-Nd5 mt-Nd6 Mt2 Mt3 Mycbp2 Myl12a Myl12b
Ndufa8 Ndufb2 Ndufb4 Ndufb6 Ndufc1 Ndufc2 Ndufs7 Nedd4 Neurod1 Nfkb1 Nme1 Nnat Npepps Nphp1 Ca2 Nrarp Nsf Odc1 Pabpc4 Paics Paip1 Park7 Pax6 Pcp4 Pdpn
Pea15 Pebp1 Phb2 Plat Plekha1 Plin2 Plrg1 PMF31 Pomp Ppp2cb Ppp2r2b Prdx1 Prdx2 Prnp Prph2 Psap Psma6 Psma7 Psmb4 Psmb6 Psmc1 Ptn Ptp4a1 Rab11fip3 Rab12
Rab6a Rabggtb Resp18 Kiaa0930 RGD1562409 Rnpep Rom1 Rpl12 Rpl13a Rpl15 Rpl17 Rpl17-ps1 Rpl19 Rpl22 Rpl29 Rpl35 Rpl36 Rpl39 Rpl4 Rpl9 Rpn1 Rps11 Rps14 Rps15a Rps16
Rps17 Rps2 Rps23 Rps24 Rps25 Rps27a Rps29 Rps3a Rps6 Rps9 Rraga Rsad2 RT1-CE12 RT1-CE16 RT1-Da Rt1-ec2 S100a1 Sag Scd Scg2 Scg3 Sdcbp Sdhaf2 Selenow Serpina3n
Slc1a3 Slc20a2 Slc25a11 Slc25a30 Slc25a5 Slc7a5 Sncg Snrpel1 Snrpn Sod2 Spp1 Srebf1 Ssr3 Sub1 Sv2b Synj1 Syt1 Tagln3 Taldo1 Timm17a Timp1 Timp2 Tmbim6 Tmsb4x Tom1l2
Tomm20 Tpi1 Tra2b Trim8 Tsc22d1 Tspan3 Ttc3 Tuba1a Tuba4a Tubb2b Ugdh Uqcrfs1 Vdac1 Vps29 Vps45 Vps52 Wbp4 Ywhah Ywhaq Ywhaz Zfp36l1

Down-regulated or lower (279):
Acot7, Acta2, Actb, Akr1a1, Aldh2, Aldoa, Aldoc, Alpl, Anapc5, Anxa2, Ap2m1, Apbb2, Apom, Arf6, Atp5f1d, Atp5mc2, Atp6v1a, Bag6, Basp1, Bax, Bgn, Canx, Capg, Capns1, Cd8a,
Cdc34, Cdc42bpb, Cdk4, Cds1, Cebpb, Cfl1, Cited2, Clta, Cnga4, Col3a1, Copz1, Cox8a, Csf1, Csn1s1, Ctbp1, Cux1, Cyb5r3, Cyp2b2, Cyth2, Dctn1, Dlg4, Dlk1, Dnm1, Dynlt1, Eef1a1,
Eef1g, Eef2, EF1, Efemp1, Egr1, Eif3d, Eif4e2, Eif4g2, Eif4h, Eno2, Fabp6, Fkbp1a, Flot1, Foxg1, Fth1, Ftl1, Gabarap, Gabrr1, Galm, Gapdh, Gdi2, Glul, Gnai2, Gnas, Gnb2,
Gpx4, Grb10, Grina, Gsk3a, H2az1, Hax1, Hdac2, Hdlbp, Hif1a, Hikeshi, Hist1h2af, Hk2, Hmgb1, Hmgb1-ps33, Hnrnpa2b1, Hnrnpab, Hnrnpf, Hnrnpu, Hras, Hsp90aa1, Hsp90ab1, Hsp90b1, Hspa1a, Hspd1, Huwe1,
Id3, Igf2r, Igfbp6, Ino80e, Iqsec1, Itgb7, Itm2b, Kpnb1, Kras, Ldha, Lgals1, LOC100361259, LOC100363434, LOC100364212, LOC680097, LOC683399, Rpl32l3, Rpl23a-ps20, Madd, Map1lc3a, Map2k1, Map6, Mapk6, Mark2, Med25,
Mif, Mogs, Mprip, mt-Atp6, mt-Co3, mt-Cytb, mt-Nd1, mt-Nd2, mt-Nd4, Mt1a, Mtdh, Myl6, Myl6b, Mylk2, Nckap1, Ndrg4, Ndufa3, Ndufs5, Nfix, Nme2, Npm1, Nucleolin, Olr1469, Pax4, Pcbp4,
Pcmtd2, Pdc, Pdia3, Pfn1, Pgk1, Pgm1, Phf12, Phgdh, Phkg2, Phrf1, Pim3, Pip5k1c, Pitpna, Pitx3, Polr2f, Ppia, Ppib, Ppp1ca, Ppp2r1a, Prkar1b, Prpsap2, Pspn, Ptgds, Ptma, Ptms,
Ptov1, Pttg1, Rack1, Rasgrf1, Rbp1, Adissp, Rpl8l1, Hmgb2l2, Rpl12l2, Rho, Rhob, Rims1, Rpe65, Rpl10, Rpl18, Rpl18a, Rpl21, Rpl24, Rpl26, Rpl27, Rpl27a, Rpl28, Rpl3, Rpl30, Rpl31,
Rpl37, Rpl5, Rpl6, Rpl7a, Rpl8, Rplp0, Rplp2, Rps10, Rps12, Rps15, Rps18, Rps19, Rps21, Rps26, Rps3, Rps4x, Rps5, Rps7, Rps8, Rpsa, S100a4, Sdc1, Sdc4, Sgk1, Sh2b1,
Sirt2, Slc12a5, Slc16a1, Slc23a3, Slc25a3, Slc29a1, Slc6a1, Slc6a6, HIAT1, Smo, Snap25, Snrnp70, Sod1, Sparcl1, Speg, Sptan1, Stip1, Stxbp1, Sv2a, Syp, Syt2, Taf10, Taf6, Tcn2, Tf,
Tmem255b, Tmsb10, Tnrc6b, Tp53, Tpt1, Ttr, Tuba1b, Tuba1c, Tubb4b, Tulp1, Txn2, Uba52, Ubb, Ube2i, Ubr5, Ubxn1, Ucp2, Unc119, Usp19, Vamp2, Vegfa, Vegfb, Vim, Vps4a, Ybx3,
Ywhab, Ywhag, Zfp580, Zswim8
